Organism: Homo sapiens
Source: Enrichr library LINCS L1000 Chem Pert Consensus Sigs
Set type: genes differentially expressed after treatment with a drug or compound
Resource: https://maayanlab.cloud/sigcom-lincs/#/Download

Up-regulated or higher (249):
SH3BGR, RGS5, COL4A3, IFI27, MMP11, GALNT11, NME4, IL2RB, PLN, PARM1, IVNS1ABP, ROBO1, AMZ2, CHGB, TUBB2B, ATP5MC3, LSP1, CYP17A1, RASL11B, IFIT1, LGR4, MDFIC, ISG15, CASP2, MSX1,
MOXD1, ZMYND8, JCHAIN, CASP9, GPR183, BST2, SELPLG, TRIM2, FHOD3, ANK3, CST7, PRKCQ, SLC47A1, HMBOX1, KLHL23, DNAJC12, STON1, ENTPD1, HLA-DMA, PTPRCAP, KDM3A, IL11RA, MMP12, SKAP2, FBLN5,
NES, PRPF4, FGF9, WASL, DHTKD1, IL27RA, RNF43, GPC4, SELENOP, ELOVL2, GREB1, MCM3, BPHL, PUF60, BCL2A1, TOR1A, CCL21, MSH6, CCNB1, SRPX, BMPR1A, ADH5, RETREG2, HPGD, ACTA2,
EIF4G1, PDIA3, ALOX5AP, CTSC, MOB1A, IRF7, CYTIP, NR2F6, FGFR4, PVALB, TOM1L1, CTSH, PLA1A, MX1, G0S2, TSPAN5, MAP2K6, CERS6, CXCL10, LCP1, PRDX2, LAMP5, MRPS16, AP3S1, COG2,
ENPEP, NQO2, DACH1, OAS1, SCGB2A1, RDH14, SERPINA7, RNF125, UPB1, UBE2J1, COL21A1, TP53I3, NKG7, ARL4A, CADPS2, ITM2A, REEP5, RPS4Y1, BCHE, SEPHS2, ANXA10, SLC6A8, PLCL1, GOLGA8H, HLA-DQA1,
RARRES2, RRM2, CCL5, GPER1, PEG3, RNF139, HLA-DPB1, NDUFC1, FASTKD5, TMEM176B, SORL1, SERPINB9, ANO1, GNAS, SLC2A3, TENT5C, PTCH1, ASPN, NPR3, AMIGO2, CFHR2, RGS1, SEMA4C, RGS3, GGH,
AURKB, ISCU, MPO, PLS3, CXCL9, CYP3A5, PTPRC, POLG2, SERPINF1, CEACAM1, ADAM28, SAMSN1, MLPH, ANXA6, SORD, TMEM177, IFI44L, CD96, MTERF3, TMEM131, RORA, SHCBP1, ALDOB, ETS1, RAB38,
OLFM1, NCAPG, EDN3, STUB1, CHSY1, GAPDH, TCIM, FBXO11, CPB2, OAS2, VCL, ECI2, LGALS3BP, GOLM1, PIPOX, TESC, ANK2, HEY1, PCYOX1L, NID1, PLIN2, SNRNP25, GNLY, CORO1A, ESR1,
ABAT, HLA-DPA1, CD48, SPINK1, NDUFS2, MTR, LRRN3, SPARCL1, TUBB2A, ABCA8, COL10A1, LAP3, MGP, LRBA, ADGRF5, JAM3, CANT1, PCP4, FBP1, LOXL1, SULT2A1, RAC2, COL3A1, PALLD, FGFR1,
CXCL13, GPM6B, COLGALT2, CNN1, RNF128, PPP1R16B, ARHGEF6, CRISPLD2, HSD3B2, IFI6, AREG, SPON2, MRPL19, EPHA3, LGALS1, NELL1, DPY19L1, WFDC1, ENPP2, PPT1, IFI44, CYP4B1, LUM, JPT1

Down-regulated or lower (246):
ACLY, ADAMTS1, ADIPOQ, ADM, AGAP1, AKR1B1, AKR1C1, AKR1C2, AKR1C3, ALCAM, ALDH1A3, ALOX15B, ANO3, APLP2, AQP3, AQP8, ASAP2, AZGP1, BASP1, BICC1, BIK, C2CD2L, CA12, CA2, CALML5,
CAPN2, CAST, CAV2, CCNB1IP1, CD14, CD163, CD209, CD9, CEBPB, CFB, CHMP4A, CHRDL1, CHST15, CIDEC, CLDN3, CLDN7, CLIP1, CLTC, CNN3, COBL, COL9A3, COLEC12, CRIM1, CRYAB, CST6,
CSTB, CTSV, CYP1A1, CYP1B1, DAB2, DDIT3, DENND4B, DLG1, DNAJA3, DNAJB1, DNAJB6, DNAJC6, DNM1, DOCK4, DSG3, DSP, DUSP1, EFEMP1, ELF4, EMC2, EMP1, ENG, ETS2, F3, FABP5,
FADS3, FAM107A, FN1, FOXD1, FZD6, GAB2, GABRA2, GABRE, GADD45B, GAS7, GPRC5A, GPRC5B, GPX3, GPX4, GSTZ1, HBB, HERPUD1, HMGA1, HMGCS1, HMOX1, HSPA1A, HSPA6, ID1, IGFBP6, IL13RA1,
IL18, IMPA2, ITPR3, JUP, KANK1, KBTBD11, KCNJ2, KCTD9, KIAA0753, KIT, KLF5, KLHL21, KLK5, KLK6, KLK8, KRAS, KRT14, KRT15, KRT16, KRT17, KRT7, KRT81, LACTB2, LEPR, LEPROT,
LIMCH1, LMO3, LOX, LOXL2, LRIG1, LRP1, LTF, LXN, LYPD1, LYVE1, MAFB, MALL, MARCKS, ME1, MED15, MFAP5, MKNK1, MLXIP, MMD, MSANTD2, MT1E, MT1H, MT1M, MT1X, MT2A,
MUC5B, MYB, MYOF, NDUFAF3, NID2, NKX3-1, NQO1, NRGN, NRP1, NSFL1C, NT5E, NTRK2, NUPR1, NVL, OPTN, OSBPL11, OSBPL3, OSMR, PDZD2, PFKP, PI3, PIEZO1, PIP, PITX1, PLA2G2A,
PLEKHJ1, PLIN1, PLK1, POLR2K, POR, PRDX1, PRKAR2B, PSMD2, PTGDR, PXMP2, RARRES1, RBP4, RIN2, RNASE1, S100A10, S100A14, S100A6, S100A7, S100A8, S100A9, SASH1, SCARA3, SCEL, SDC4, SERINC5,
SERPINB2, SERPINB7, SFRP1, SLC11A2, SLC1A3, SLC38A1, SLC3A2, SLC43A3, SLC4A4, SLC7A11, SLPI, SORBS3, SPAG1, SPRR1B, STC2, STX3, SV2C, TAGLN2, TGFA, TGFB1, TIMM9, TKT, TLR4, TM4SF1, TMBIM1,
TMEM100, TMEM45A, TNFAIP2, TNFRSF11B, TNFRSF25, TPD52L1, TPPP3, TPSAB1, TRIM29, TRIP10, TRPM4, TSC22D1, TUFT1, TUT7, TXNRD1, VLDLR, VSIG4, WASF2, WFDC2, XBP1, ZNF395

Gene set: Mofezolac
